Organism: Homo sapiens
Source: Harmonizome dataset LINCS L1000 CMAP Signatures of Differentially Expressed Genes for Small Molecules
Set type: small molecule perturbation
Association: gene-small molecule associations by differential expression of gene following small molecule perturbation
Measurement: gene expression by L1000 assay

Increased expression (83):
IGLV2-23, IGLJ3, XBP1, CCNG2, STC2, HMOX1, IGKV1-5, ISG20, C14orf132, HERPUD1, MAOB, ATF3, STAT1, NFIL3, TSC22D3, AARS1, CEBPG, GARS1, TCTA, IFI27, DNAJB9, SLC38A1, CBS, BCAT1, WARS1,
ADIRF, CTH, SCGB2A2, AREG, CCNB1IP1, RGS2, IARS1, TNFRSF17, KRT14, IGLL3P, NUPR1, SHMT2, DUSP5, DDIT3, PHGDH, PCK2, SCGB1D2, SLC39A14, SLC7A1, MT1E, CLIC4, BTG1, EPRS1, SLC1A4, TRIB3,
FHL2, IGKV4-1, HSPA13, GUSBP11, IL6, FKBP11, MARS1, SLC3A2, SDF2L1, VEGFA, 1060P11.3, ATP2B1, DHRS2, PSAT1, MT1M, CD55, MTHFD2, PYCR1, GOT1, CHIC2, TES, ARNT2, IGKC, DDIT4, GDF15,
H1-2, IGL, GADD45A, ARHGEF2, ASNS, JCHAIN, IGHM, SCUBE2

Decreased expression (23):
- TGM2 (transglutaminase 2)
- KRT6A (keratin 6A)
- PRSS23 (serine protease 23)
- PODXL (podocalyxin like)
- MAF (MAF bZIP transcription factor)
- SERPINB3 (serpin family B member 3)
- CLU (clusterin)
- PRKCD (protein kinase C delta)
- SPRR3 (small proline rich protein 3)
- AKAP7 (A-kinase anchoring protein 7)
- NID1 (nidogen 1)
- EPHA3 (EPH receptor A3)
- GPX3 (glutathione peroxidase 3)
- TACSTD2 (tumor associated calcium signal transducer 2)
- TM4SF1 (transmembrane 4 L six family member 1)
- GJA1 (gap junction protein alpha 1)
- LSM1 (LSM1 homolog, mRNA degradation associated)
- PPARG (peroxisome proliferator activated receptor gamma)
- TGFBR2 (transforming growth factor beta receptor 2)
- DEFB1 (defensin beta 1)
- GPC3 (glypican 3)
- KRT4 (keratin 4)
- COLEC12 (collectin subfamily member 12)

Set: BRD-K08448573_-666_A375_6.0_h_10.0_um
